PPARA knockdown 96h A375
Homo sapiens, Enrichr library L1000 Kinase and GPCR Perturbations

Set type: genes differentially expressed after knockdown, knockout, mutation or overexpression of the named gene
Resource: https://clue.io/

Up-regulated or higher (300):
DLX5 ZKSCAN1 KCND1 ZBTB25 HLA-DRB4 CDC14B NDRG3 OSMR STAM2 SMG6 FMO6P ASMT CNOT1 GORASP2 RAB33A KCNA2 FOXO4 SOCS7 RAPGEF2 DRC9 SND1-IT1 BAIAP2L2 GLA ASAP3 TMEM62
ARHGAP24 BTN2A2 PTER PSG11 MED31 CAB39L POLL HIPK3 PATJ KDM4D FAM76A ADAM20 AGPAT3 SLC38A12 PACS1 AKAP4 NFKBIB H1-10 ITPR2 IRS1 SDK2 WDR44 KATNA1 C2CD2L UPK1B
VDAC3 ZFAND3 PAK6 SETD4 TLK1 GLUD2 KCNA4 RELN C8ORF60 RFPL3 EID1 KIAA0513 PHTF2 GAD1 SAP130 NOX3 GNA12 GP1BA EPCAM GPR37 FIP1L1 ASB7 SP140 PPP6R1 ZNRF4
AP1G1 TTPA LAMA1 ADTRP TCF25 SEC14L5 SLC17A1 DCC LOC100134713 SASH1 PLA2G3 OGFOD2 PCID2 BORA ZNF408 TJP1 LONRF3 SLC35E2B ABI2 SQOR MDM2 SYT1 DUSP26 MVD LINC01963
DXO LRRC37BP1 PMS1 LRRC1 DLX6 RRP8 EDRF1 ACTR5 SH3YL1 RIN3 LAMC2 ADCYAP1R1 DNAI2 TTC21B H1-3 NIPBL CACNG4 APOM MIA2 CASR PRM1 CYP2A7 SEMA6C VPS9D1 PRRC1
VPS53 WAPL GNAO1 PTPN11 SENP6 MTSS2 PHAF1 CWC25 ID2 ECPAS C3orf52 PIAS1 TNNI3K OTUD7B ART1 STEAP1 MASP2 MYO9A IFT27 CHL1 TSPY1 SCN3B RSPH14 URB1 NSG2
FRS3 LYRM9 PAK1 H2BC10 NPHS1 SLC35A3 GSTO1 RBM5 WNT5A CABP1 ARRB1 PAH MGAT5 MBOAT7 DDX49 HSF2BP PEX16 IKZF5 ZNF23 IRF5 FAM193A PDZK1 CEP152 KATNIP GATA4
LINC00474 ACTL7B DLGAP1 DIAPH1 RNGTT CHD5 YIPF1 POMT1 ZNF764 SYT13 KLC2 MYO15B TESPA1 USP39 CETP CDK2 CYTH1 SPPL2B SYNGR1 RBMS2 ATG5 ZNF862 PRPF18 SNX29 HES1
HFE ACSM1 LOC155060 MLH3 MFAP3L SRBD1 ATPAF2 SLC5A7 ONECUT1 GNB5 TRIM27 PLSCR2 MCF2L-AS1 NFIL3 MSH2 NOS3 SLC25A30 NPHS2 TRMT2B CSPG5 ZDHHC6 GLE1 DDX43 PF4 IZUMO4
ZBTB40 HSD17B4 YY1AP1 LIMS3 RGSL1 ADSS2 NSUN5P1 TMEM156 IL5 P4HTM POU4F1 ZMYM2 RABEPK TSPAN1 PRSS8 POT1 MAP1A CCDC70 RBM4B ARHGAP22 ANKRD17 DST AAK1 NCALD NR2C2
UST ZC3H12A SLC19A1 ALDH4A1 PRR3 SYNGR3 QTMAN DSCAM WDR45B EFCAB6 ZNF215 LY6G5C DEPDC5 CSNK1A1 ING1 RHBG PPARA UBE2H LTF BCKDHA CLDN1 ANAPC10 WWC1 TBX2 AHDC1
WWOX HDHD3 SNAP91 SFMBT1 CDC42EP2 LYL1 SUOX SPIN2A SEMA4G GABBR2 LRP8 FMO5 PSME3IP1 OR1A1 PIERCE1 TRABD RASAL2 OFD1 ORC2 PLAAT2 IL21 ZBTB1 BCAN ZNF280B SLC1A4

Down-regulated or lower (300):
ZNF3, CCR5, FLJ21369, PLEKHM1, CHD8, PMM2, HOXD9, GON4L, E2F3, ADAM15, HDAC4, ING4, RPS14, CTRL, ATP4B, ALG8, ABHD6, RP2, ZSWIM8, SDHC, NECTIN1, MKS1, FBP1, ING2, SAA3P,
LSM5, PIN4, ZFTA, PDE6G, SMPDL3B, ELOVL4, PDIA6, OR1E1, FHOD1, MUC13, ZNF133, KCNK7, CLPP, RECQL, RPS6, GFM1, MAP3K6, COL19A1, PRND, NTAN1, MSR1, NAGPA, CLDN6, TSR3, TLR3,
VAMP5, GPX5, C9ORF38, TMEM158, PFN1, SLC66A2, TNPO2, UBE2K, LINC02249, ZNF358, MMP24, RWDD3, TRIM48, NR2F6, TACR1, FRAT1, CHD4, WDR45, YY2, PRKD1, CCNL2, OR2J2, PRRC2C, TTI2, SP3P,
CTAG2, TMEM254, NECAP2, PCDHA9, OTULINL, POGK, NOL10, RPL3L, HAX1, LDB3, ZNF146, RTN2, PPIB, A4GNT, AGFG1, ADGRD2, CD4, GPR161, CAVIN1, IL12B, RMND5B, CFAP44, SPHK1, SIGLEC8, TNFRSF25,
SLC19A4P, SHC1, EXOSC5, UBE2G1, C3orf36, NHERF2, COQ3, ARPC2, LDLR, C2orf72, SCARB1, ADH7, BCOR, ADIPOR2, AKAP13, MUL1, CEP97, ITGB1BP2, SLC35G2, HRH4, MVK, FCGRT, MRE11, CNIH4, SGCA,
PHF20L1, DEDD, KRTAP5-9, FABP4, MIS12, RECQL4, CCDC181, RGS5, RND3, NBEA, FGF23, KLF5, NUBP2, CDC25A, ZNF207, ZNF787, MEGF8, GPR162, COPS8, RRM2, HACL2, GNL3LP1, VEZT, CLDN14, LARGE1,
CERS2, PSMB1, EBI3, SLC5A3, IGF1R, OTUB1, PRUNE2, DNAAF5, IL13RA2, SYCP2, PSMD8, GADD45GIP1, SNTB2, SFT2D2, UBQLN3, NIT1, EMILIN1, ROS1, PLEKHA5, PIK3C3, RGCC, PPDPF, PROZ, PHF14, COQ7,
RBPJL, CBLIF, HLA-DPA1, BCL9, RBM10, GPR31, RPL13P5, SGCB, CALD1, NPHP1, FUT3, ZXDB, FABP3, FOS, CTSF, BEGAIN, GRIK3, MLH1, NACA2, HLA-DOA, FTSJ3, DNTTIP2, SUCLG1, CCT5, MEP1A,
AKR7A3, PRDX2, PITX2, GABARAPL3, CLASP1, GPI, ELOB, MRPS11, SUZ12, NAA80, H2BC13, GUCY1B2, TP53TG1, SOX11, PLIN2, PIGZ, MRPS18A, SLC19A3, GABRB3, FAM3A, GTF3C1, SHB, USP21, CYLC2, USP5,
GPD1, VPS13B, NVL, ESF1, KRT37, NXPH4, ADRA1D, SLC5A5, DIPK1A, NTHL1, NCSTN, PLA2G4A, PLEKHO1, TMEM39A, TRH, EPHB4, PNMA2, FKBP1A, GDF10, RIF1, N4BP2L2-IT2, BABAM1, PSMD1, CACNA1C, ATF6B,
PSMB2, CDKL5, CAV1, GRPR, IFNA16, PRDM10, NDUFB6, CCDC57, OR11A1, PUS7, GCGR, CDC7, ARMC8, FNDC8, SPTBN4, MARCHF6, PRCC, LYPLA2P1, TNKS, EXOC6B, SKP2, C1orf35, PPP2R1A, SPATA6L, ZMYND8,
DNAJC8, ELAC2, LOC441601, DNM2, LMO1, GUCA1A, NDN, ARPIN, SLIT1, WASHC5, NDUFAF5, ATP2A2, DSC2, EWSR1, MFAP3, PCLAF, MAPRE3, ASPM, TEX11, ATP2C2, LILRB3, CDK5, POU3F1, TES, PIGC
